# CPC001 HA1E 6H-y 134-10.0

Organism: Homo sapiens
Source: Enrichr library LINCS L1000 Chem Pert
Set type: genes differentially expressed after treatment with a drug or compound
Resource: https://clue.io/

Up-regulated or higher (63):
- BMP3 (bone morphogenetic protein 3)
- CLTA (clathrin light chain A)
- NR2F6 (nuclear receptor subfamily 2 group F member 6)
- NRF1 (nuclear respiratory factor 1)
- GPD2 (glycerol-3-phosphate dehydrogenase 2)
- AJAP1 (adherens junctions associated protein 1)
- ALDH4A1 (aldehyde dehydrogenase 4 family member A1)
- DLGAP1 (DLG associated protein 1)
- CLCN7 (Cl-/H+ antiporter 7)
- CLPX (caseinolytic mitochondrial matrix peptidase chaperone subunit X)
- LOC440434
- RFPL2 (ret finger protein like 2)
- P4HA2 (prolyl 4-hydroxylase subunit alpha 2)
- DSG2 (desmoglein 2)
- CLEC11A (C-type lectin domain containing 11A)
- JMJD7 (jumonji domain containing 7)
- DLGAP4 (DLG associated protein 4)
- TAX1BP1 (Tax1 binding protein 1)
- CBFA2T2 (CBFA2/RUNX1 partner transcriptional co-repressor 2)
- HNRNPH2 (heterogeneous nuclear ribonucleoprotein H2)
- FOXG1 (forkhead box G1)
- CEP76 (centrosomal protein 76)
- BATF (basic leucine zipper ATF-like transcription factor)
- PPP1CA (protein phosphatase 1 catalytic subunit alpha)
- DHRS2 (dehydrogenase/reductase 2)
- DECR1 (2,4-dienoyl-CoA reductase 1)
- NAXD (NAD(P)HX dehydratase)
- STK39 (serine/threonine kinase 39)
- KLHL9 (kelch like family member 9)
- OGT (O-linked N-acetylglucosamine (GlcNAc) transferase)
- HUS1 (HUS1 checkpoint clamp component)
- CCL25 (C-C motif chemokine ligand 25)
- AARS1 (alanyl-tRNA synthetase 1)
- TRIM13 (tripartite motif containing 13)
- CAPZA2 (capping actin protein of muscle Z-line subunit alpha 2)
- NOTCH1 (notch receptor 1)
- KRT31 (keratin 31)
- DCAF6 (DDB1 and CUL4 associated factor 6)
- ARPC2 (actin related protein 2/3 complex subunit 2)
- ST3GAL6 (ST3 beta-galactoside alpha-2,3-sialyltransferase 6)
- EP400 (E1A binding protein p400)
- CIZ1 (CDKN1A interacting zinc finger protein 1)
- CFAP45 (cilia and flagella associated protein 45)
- CACYBP (calcyclin binding protein)
- ITGB3 (integrin subunit beta 3)
- CNOT6 (CCR4-NOT transcription complex subunit 6)
- APOA1 (apolipoprotein A1)
- CA12 (carbonic anhydrase 12)
- BLTP1 (bridge-like lipid transfer protein family member 1)
- DRD1 (dopamine receptor D1)
- ABL1 (ABL proto-oncogene 1, non-receptor tyrosine kinase)
- DNAH9 (dynein axonemal heavy chain 9)
- CACNA1D (calcium voltage-gated channel subunit alpha1 D)
- PTK2B (protein tyrosine kinase 2 beta)
- EAF2 (ELL associated factor 2)
- CDS2 (CDP-diacylglycerol synthase 2)
- CALCRL (calcitonin receptor like receptor)
- PNLIPRP2 (pancreatic lipase related protein 2 (gene/pseudogene))
- ADGRE5 (adhesion G protein-coupled receptor E5)
- KDM3A (lysine demethylase 3A)
- ARHGAP28 (Rho GTPase activating protein 28)
- TBC1D1 (TBC1 domain family member 1)
- CYP2E1 (cytochrome P450 family 2 subfamily E member 1)

Down-regulated or lower (41):
- GP9 (glycoprotein IX platelet)
- CEP85 (centrosomal protein 85)
- CUL3 (cullin 3)
- RGS2 (regulator of G protein signaling 2)
- CAPN1 (calpain 1)
- EPB41L2 (erythrocyte membrane protein band 4.1 like 2)
- XBP1 (X-box binding protein 1)
- GLP1R (glucagon like peptide 1 receptor)
- GOLPH3 (golgi phosphoprotein 3)
- TMEM144 (transmembrane protein 144)
- ADA (adenosine deaminase)
- CSNK1G1 (casein kinase 1 gamma 1)
- ARID5B (AT-rich interaction domain 5B)
- ETHE1 (ETHE1 persulfide dioxygenase)
- LYRM1 (LYR motif containing 1)
- ACAA2 (acetyl-CoA acyltransferase 2)
- CEACAM5 (CEA cell adhesion molecule 5)
- NPRL3 (NPR3 like, GATOR1 complex subunit)
- CACYBP (calcyclin binding protein)
- SLC27A3 (solute carrier family 27 member 3)
- BAHCC1 (BAH domain and coiled-coil containing 1)
- CCL5 (C-C motif chemokine ligand 5)
- KCNK5 (potassium two pore domain channel subfamily K member 5)
- CDC40 (cell division cycle 40)
- REX1BD (required for excision 1-B domain containing)
- CD8B (CD8 subunit beta)
- KLF9 (KLF transcription factor 9)
- LSM14A (LSM14A mRNA processing body assembly factor)
- HESX1 (HESX homeobox 1)
- PDE4DIP (phosphodiesterase 4D interacting protein)
- LHX1 (LIM homeobox 1)
- CLDN7 (claudin 7)
- ACTL8 (actin like 8)
- CD93 (CD93 molecule)
- EIF2S2 (eukaryotic translation initiation factor 2 subunit beta)
- ALDOB (aldolase, fructose-bisphosphate B)
- EIF1AX (eukaryotic translation initiation factor 1A X-linked)
- ASMT (acetylserotonin O-methyltransferase)
- TSKU (tsukushi, small leucine rich proteoglycan)
- EHD1 (EH domain containing 1)
- ARMC9 (armadillo repeat containing 9)
